Organism: Homo sapiens
Source: Enrichr library LINCS L1000 Chem Pert
Set type: genes differentially expressed after treatment with a drug or compound
Resource: https://clue.io/

Up-regulated or higher (76):
- ADAMTS7 (ADAM metallopeptidase with thrombospondin type 1 motif 7)
- ALDH9A1 (aldehyde dehydrogenase 9 family member A1)
- ALDOA (aldolase, fructose-bisphosphate A)
- ASH1L (ASH1 like histone lysine methyltransferase)
- ATOSB (atos homolog B)
- ATP2A3 (ATPase sarcoplasmic/endoplasmic reticulum Ca2+ transporting 3)
- ATP5PF (ATP synthase peripheral stalk subunit F6)
- ATP6V1C1 (ATPase H+ transporting V1 subunit C1)
- BTF3P11 (basic transcription factor 3 pseudogene 11)
- CD163 (CD163 molecule)
- CDK16 (cyclin dependent kinase 16)
- CLEC1B (C-type lectin domain family 1 member B)
- CNPY3 (canopy FGF signaling regulator 3)
- DBI (diazepam binding inhibitor, acyl-CoA binding protein)
- DICER1 (dicer 1, ribonuclease III)
- DIPK1A (divergent protein kinase domain 1A)
- EN1 (engrailed homeobox 1)
- FGA (fibrinogen alpha chain)
- FOSL1 (FOS like 1, AP-1 transcription factor subunit)
- GZMK (granzyme K)
- IFT74 (intraflagellar transport 74)
- IL16 (interleukin 16)
- INF2 (inverted formin 2)
- ITGB4 (integrin subunit beta 4)
- JPT2 (Jupiter microtubule associated homolog 2)
- KDM6A (lysine demethylase 6A)
- KIAA0509
- KIAA0513 (KIAA0513)
- KIF17 (kinesin family member 17)
- KLHL26 (kelch like family member 26)
- KRT31 (keratin 31)
- KRT4 (keratin 4)
- LAMP2 (lysosome associated membrane protein 2)
- LEPR (leptin receptor)
- LY75 (lymphocyte antigen 75)
- MLEC (malectin)
- NPEPL1 (aminopeptidase like 1)
- OGDH (oxoglutarate dehydrogenase)
- PDPK1 (3-phosphoinositide dependent protein kinase 1)
- PLPP1 (phospholipid phosphatase 1)
- PLSCR2 (phospholipid scramblase 2)
- POLR1HASP (POLR1H antisense, pseudogene)
- POLR3G (RNA polymerase III subunit G)
- PPCDC (phosphopantothenoylcysteine decarboxylase)
- PRPF18 (pre-mRNA processing factor 18)
- PSORS1C2 (psoriasis susceptibility 1 candidate 2)
- REEP4 (receptor accessory protein 4)
- RPA1 (replication protein A1)
- RREB1 (ras responsive element binding protein 1)
- SHTN1 (shootin 1)
- SLC27A3 (solute carrier family 27 member 3)
- TBC1D1 (TBC1 domain family member 1)
- TGFB1 (transforming growth factor beta 1)
- TRAK2 (trafficking kinesin protein 2)
- TSPAN6 (tetraspanin 6)
- WFS1 (wolframin ER transmembrane glycoprotein)
- ZNF783 (zinc finger protein 783)
- ZNF787 (zinc finger protein 787)
- ZNF79 (zinc finger protein 79)
- ZNF821 (zinc finger protein 821)
- ZNF83 (zinc finger protein 83)
- ZNF839 (zinc finger protein 839)
- ZNF84 (zinc finger protein 84)
- ZNF93 (zinc finger protein 93)
- ZNHIT1 (zinc finger HIT-type containing 1)
- ZNHIT2 (zinc finger HIT-type containing 2)
- ZNHIT3 (zinc finger HIT-type containing 3)
- ZNHIT6 (zinc finger HIT-type containing 6)
- ZNRF4 (zinc and ring finger 4)
- ZP2 (zona pellucida glycoprotein 2)
- ZPBP (zona pellucida binding protein)
- ZRSR2 (zinc finger CCCH-type, RNA binding motif and serine/arginine rich 2)
- ZSCAN12 (zinc finger and SCAN domain containing 12)
- ZSCAN16 (zinc finger and SCAN domain containing 16)
- ZYX (zyxin)
- ZZEF1 (zinc finger ZZ-type and EF-hand domain containing 1)

Down-regulated or lower (67):
SLC5A6, EPB41L1, COG7, GABRG2, GINS2, CCDC92, CHERP, RNH1, ZNF813, API5, APOE, HCN2, PPIG, HNRNPH2, CPNE6, DHRS2, GTF2E2, DYNLL1, PSMD2, CEP135, CREM, CENPS, CD207, FTSJ1, PRB1,
DIDO1, CAPRIN1, CXCR1, ST3GAL5, AP3S2, DSCR4, ATF4, BABAM2, CAPNS1, LDB3, CAV1, LYRM1, NPC1, GPATCH8, ARRB2, EID1, CYBB, PLSCR1, HADH, CLN3, RPL23AP7, HADHB, CEP85, TIPARP, GP2,
TSKU, SATB1, PIN1, ARHGAP25, COL10A1, APOOL, AP1M2, TRIB3, BTNL2, CCDC25, PUM2, CCL18, ACO2, DUSP1, CD58, CHEK1, ATXN7L1

Gene list: CPC018 A549 24H-d 4476-10.0
